# DUSP10

Organism: Homo sapiens
Source: Harmonizome dataset LINCS L1000 CMAP CRISPR Knockout Consensus Signatures
Set type: gene perturbation
Association: gene-gene associations by differential expression of gene A following perturbation of gene B
Measurement: gene expression by L1000 assay

dual specificity phosphatase 10. Dual specificity protein phosphatases inactivate their target kinases by dephosphorylating both the phosphoserine/threonine and phosphotyrosine residues. They negatively regulate members of the MAP kinase superfamily, which is associated with cellular proliferation and differentiation. Different members of this family of dual specificity phosphatases show distinct substrate specificities for MAP kinases, different tissue distribution and subcellular localization, and different modes of expression induction by extracellular stimuli. This gene product binds to and inactivates p38 and SAPK/JNK. Alternative splicing results in multiple transcript variants. [provided by RefSeq, Apr 2014] (NCBI Entrez Gene Database, 11221)

Increased expression (250):
MICAL2 XIC CEMIP HTRA1 CHAC1 BAMBI RGS4 CXCL8 ALCAM DIPK1A ADO ADD3 THBS1 INHBA S100A7 FXYD3 GSTP1 GPX1 DEFA4 TARP PYCARD LCN2 ELANE AOC1 PI3
SNCA GABARAPL2 AREG FIS1 ADIRF SPRR3 CST7 GALNT1 FGFR4 FABP7 STEAP1 VSNL1 CSTA THBS2 PRTN3 COMMD8 SKAP2 S100A12 CLC MPO CDH1 EAF2 JAG1 SPINK1 TSPO
BAX TXNDC9 GSTO1 KLK10 MNAT1 CDK14 KRT14 TP53I3 CA2 S100A9 SUGCT DNAJB9 CD74 GEMIN6 LY96 SLC5A6 PHLDA1 EVI2A C1orf54 MAP2K3 BPI CLEC11A COX7A2 KRT5 NDUFB5
MAT2B PLAU CKS2 ACOT7 ARG1 SDC1 IRF6 SLC2A1 DCUN1D1 F2RL1 LEFTY1 ANXA1 CSTB PCTP EAPP ECM1 CXCL12 RAB32 ATP6V1H FERMT1 SPRR1A NT5E TSPAN8 SIRPA DSG3
RPS5 BCL2A1 KLK6 TGIF1 JCHAIN NRBF2 GPRC5A SKIC8 ISG20 ACP5 LTBP1 CD9 STON1 FKBP14 PDCD10 SMC1A PADI2 RCAN1 IFI27 EXOSC4 CNN2 NPRL2 RELB BGN MRPS11
NIP7 ALAS2 PPBP HBD WASHC3 POPDC3 TSPAN1 UROS FGFR3 HSPA2 ATP5MJ MRPS33 SULT1B1 ZNHIT1 SPRR2B OAT BBOX1 ATOX1 DEFB1 UPP1 AK5 AP1S1 STX7 YPEL5 ARPC1A
ICAM2 CEBPD TRAPPC2L CRK LSM1 DCXR TAF10 NAT1 MXI1 SKP1 BTK HSBP1 BUD31 GPR137B ID3 ANXA4 PPIF SGK1 MFAP3L DKK1 AZU1 BANK1 GPX2 S100A10 HOXA1
PITX3 EHF LRRC17 PRPF4 PLK1 ADH5 POLR2I LYPLA1 MAP1LC3B RABEPK NMRK1 MMP8 SERPINB8 ACTA2 NIT2 ATP6V1F TMEM59 RGS10 CEACAM8 EIF5 AVPI1 RAB29 DAXX LAMC2 COL17A1
SLPI UQCRC1 ATP6V1G1 SCAND1 COL11A1 CCK KRT6A RWDD2B PLAUR GLRX3 SURF1 TLR4 SRGN IL1A SFRP4 XPNPEP1 LINC00623 FABP1 LRRC15 ATP6V0B FGFBP1 VAMP8 BPGM PRG2 LPXN
MAFF SERPINI1 SSR3 SRPRB IER3 GGH SLAMF7 S100A8 CTSD MINPP1 CSRP1 DYNC1I1 ARPC1B RPL36 SPINT2 LYPD1 IFNGR1 DAD1 GPX7 UCHL1 NUTF2 KRCC1 MME GCA AMACR

Decreased expression (249):
SSBP2, RPS4Y1, PMP22, KDM5D, COL15A1, DCLK1, APOD, IGFBP5, MPPED2, RHOBTB3, AGR2, PBX1, REEP1, RBPMS, SPRY1, CLU, EIF1AY, SERPING1, GABRE, MEIS2, HS2ST1, PCP4, KANK2, ITM2A, CD163,
CP, RTN2, GAL, MGP, PLA2G2A, CCL19, KCNK3, SELENOP, SLIT2, GPX3, NBEA, SYNM, COLEC12, CXCL9, TMSB15A, MAN1C1, INSM1, GRIA2, OLFM1, KRT7, MGLL, AGAP1, LY6E, SLC29A1, CPE,
PDE10A, OSR2, SCGB1D2, GNA11, NOVA1, NRCAM, GNAS, RAI2, MXRA5, FHL1, NINL, C1R, SCGB2A2, CXCL10, LMO3, SLC24A3, DDX3Y, SDC3, F13A1, FAIM, PTP4A3, C1S, RRS1, CHI3L1, ZEB1,
REV3L, SMARCC2, TNC, A2M, SERPINF1, ARGLU1, DMXL2, CADM1, IFI44L, EPB41L3, FOXF1, INPP5A, TBL1X, CSAD, MX1, AKAP8, LIMCH1, GOLGA8A, PNISR, NEAT1, PLAAT3, ADGRG2, PDLIM3, PAFAH1B1, TENT5A,
PAN2, RERE, JUND, SYBU, ACSL1, NR2F1, KCND3, CNR1, TGFBR3, PLOD2, PCDH9, ADCY1, LUC7L3, TSPAN13, TTC28, FADS1, UCP2, ASPH, G0S2, IQGAP2, FKBP5, DES, CDKN2C, MAP1B, PDE8B,
TGFBI, C1QA, TENM3, MAT2A, SKIC2, STK26, DPT, NBPF10, HSPB8, ZZEF1, MATN2, CXCL11, ACADVL, HMGCS1, MYO5C, NELL2, KCTD14, ACKR3, LAMB1, DST, PDZRN3, THBS4, NEFH, CD14, CXCR4,
TLE2, RET, GALNT7, CYP1B1, GBP1, WWC3, ATP9A, PPL, USP9Y, EFNA5, PAX6, TMPRSS4, DPYD, C1QB, GLUL, PBXIP1, AKR1C2, PDZRN4, INAVA, THSD7A, CROCCP2, FAM13A, CPB1, LAMA4, ISL1,
NFIC, TIMP4, CD40, PLXDC1, KAZN, ADGRL2, MTUS1, PLPP3, ARHGAP29, CHRDL1, GRB14, PBX3, MLLT3, HNRNPR, ZNF83, INSR, ITIH5, HSPB1, ATP1A2, CCL8, MYO10, MAOA, TCIM, SNX1, PNN,
PHACTR2, CHD4, CACNB2, SNHG14, FERMT2, PIK3R1, PTPRN2, SOX11, IFI44, FGG, OS9, SRC, ACTC1, MLEC, NID1, FGFR1, AKR1C1, PAM, RAPSN, DNMT3B, ALDH1A3, TNIK, TBC1D30, TMX4, BST2,
COCH, FLRT3, ARID1A, PTGIS, MAOB, EIF4G1, FGL2, STAB1, RDX, ACKR1, ERBB3, CTSA, TXNIP, ACSS3, PLCB4, CTSH, APLP2, CBX6, VSIG4, ADGRF5, MACROH2A1, AKR1B1, UBR4, LGALS8

Link: https://ncbi.nlm.nih.gov/gene/11221
